# Febuxostat

Organism: Homo sapiens
Source: Enrichr library LINCS L1000 Chem Pert Consensus Sigs
Set type: genes differentially expressed after treatment with a drug or compound
Resource: https://maayanlab.cloud/sigcom-lincs/#/Download

Up-regulated or higher (246):
ABHD2, ACTA2, ACTG2, ADD3, ADGRG1, AFF1, AFP, AKR1B10, ANPEP, AOC1, APOA2, ARRB2, ATP10B, ATP6V0E2, BEX1, BIN1, BLNK, BMP2, BPIFA1, BTG2, CARMIL1, CASP10, CCK, CCL20, CCNB2,
CCNG1, CD200, CD300A, CD74, CD99, CDA, CDCA4, CEACAM6, CES1, CHPT1, CLDN10, COQ2, CREB3L2, CRYBG1, CSGALNACT1, CSRP2, CTSB, CTSV, CXADR, CXCL1, CXCL5, CXCL8, CYB5R2, CYBA, CYBB,
CYTL1, DEFB1, DHCR7, DHRS2, DHRS3, DHRS9, DLAT, DLG5, DNAJA1, DNTT, DUOX2, DYNLL1, E2F2, EDN3, EEF2, EIF4A3, EIF4G1, EIF5A, ELAVL1, ELF3, ELK3, ENC1, ETNPPL, EVL, FABP1,
FABP7, FAR2, FBXW7, FERMT1, FLOT2, G0S2, GALNT12, GLUL, GNAS, GPATCH8, GPC3, GPX1, GPX3, GSTP1, HMGB1, HMGB3, HMGCR, HP, HSP90AA1, HSPA8, ID1, ID2, ID3, IDH2, IFITM1,
IFRD2, IGFBP5, IL1RN, IL2RG, KCNJ15, KCNN4, KIF1B, KLHDC8A, KRAS, KRT19, KYNU, LAMC2, LCN2, LGALS4, LILRA2, LRRC59, LSM5, LY86, LYN, MAB21L1, MAB21L2, MAGEA12, MAL, MARCKS, MAST3,
MEF2C, MKI67, MMP1, MMP3, MYT1L, NCK2, NDP, NINJ1, NLK, NMB, NPC2, NPY, NREP, NT5DC2, NUSAP1, OAZ1, ODAM, OLFM4, PABPC3, PAK1, PCLAF, PCNA, PCYOX1, PDZK1IP1, PGAM1,
PI3, PIP5K1B, PLAC8, PLAUR, PLBD1, PLS1, PPARG, PRKCH, PRMT1, PROM1, PSIP1, PSMB3, QPRT, RAB11FIP1, RAB5IF, RANBP1, RARRES1, RASA1, RBBP4, RFC5, RGS4, RHOB, RNASET2, RPL14, RPL29,
RPL35A, RPL36, RPN2, RPS27L, RPS6KA1, RUBCNL, RUVBL2, RXYLT1, S100A12, S100P, SATB2, SDC2, SELENOP, SELL, SERPINA1, SERPINA3, SERPINA5, SERPINB2, SERPINB6, SH3TC1, SLA, SLC17A7, SLC26A3, SLC2A5, SLC6A14,
SMAGP, SMC1A, SNAP25, SON, SORD, SPARC, SPATS2L, SPIN1, SPINK2, SPOCK1, SPRR3, SRPX2, SRSF1, ST14, SYNCRIP, TAF9B, TENT5A, TF, TIMM8B, TMPRSS2, TNC, TNFAIP3, TPX2, TRIP6, TSPAN5,
TSPAN8, TTPAL, TUBA4A, TUBB, TUBB4B, TXNIP, TYMS, UBE2S, UCP2, VSNL1, WASHC4, WFDC2, WNT5A, YBX1, YES1, YWHAE, YWHAZ, ZBTB38, ZDHHC6, ZFP36L2, ZW10

Down-regulated or lower (241):
ABCA3 ABCC4 ABCG1 ADAMDEC1 ADARB1 ADGRF5 AGRN AHSP AKAP9 AMIGO2 APBB2 ARHGAP29 ARL4A ARNT2 ASNS ASS1 ATP2B1 BCAM BCHE BEX3 BMP4 BPHL BRIX1 C7 CA12
CA2 CACNA2D2 CAPRIN2 CCL19 CCL8 CD36 CD40 CDK17 CEBPB CEBPG CELSR1 CHAC1 CHI3L1 CILP CNPY3 COL11A1 COL3A1 COL4A5 COL4A6 CPA3 CRABP1 CTH CXCL10 CXCL11 CXCL14
CXCL2 CXCL9 CYP1B1 CYP2A6 CYP2J2 DCLK1 DDIT3 DEGS1 DEPP1 DNAJA3 DNAJC12 DNM3 DOCK4 ECT2 EFEMP1 EGFL6 EIF1AY EIF3M ENO3 FABP4 FANCL FBXL14 FBXW12 FGA FGB
FGFR1 FGFR2 FIS1 FKBP11 FKBP1B FKBP4 FOXO1 FRY FRZB FST FUT1 FZD10 GADD45A GADD45B GBP1 GCH1 GNAI1 GNMT GPM6B GPRC5B GRB7 GSTZ1 GUSB HAT1 HPSE
IDO1 IGF2BP3 IGFBP4 IKBKE INHBB ITPRID2 JCHAIN KCNE4 KCNS3 KDM5D KRT8 LAMA5 LAP3 LDOC1 LIMCH1 LSM8 LY6E MECOM MEST MLPH MNT MPPED2 MRPS10 MT1F MT1G
MT1M MTCL1 MTX2 NAB2 NCOA2 NEFH NFATC3 NNMT NPIPB3 NRIP1 NTS NUPR1 NVL NXN OSBPL10 P3H2 PAPSS2 PAWR PBX1 PCSK6 PDE10A PDGFD PDGFRA PDGFRL PDLIM3
PDLIM5 PIGB PLA1A PLA2G4A PLA2G7 PLAAT3 PLEKHA5 PLXNA2 POLR3B PON3 POSTN PPL PPM1B PRR11 PRUNE2 PTP4A3 PTPRM RAB9A RAI2 RARRES2 RBM26 RBM34 RCAN2 RET RFX5
RGS13 RGS16 RNF6 RRS1 RTN2 RUFY2 SAMD4A SAMSN1 SCGB1D2 SCGB2A1 SCGB2A2 SCUBE2 SEPHS2 SERPING1 SEZ6L2 SFRP4 SHMT2 SLAMF1 SLC30A1 SLC38A1 SLC38A2 SNAI2 SPRED2 SRC SRGN
SSBP2 STAB1 STC2 STK10 STK25 STRN3 SULT1A1 SYNPO TENT4A TES TFF3 THBD THBS1 TIMM9 TIMP1 TLR4 TMEM268 TMPRSS3 TNFRSF1A TNNC2 TNNI2 TNNT1 TOX3 TP63 TPBG
TPSAB1 TPSB2 TSPAN12 TSPAN4 TTN UGT2B15 VCPKMT VEGFA WT1 YIPF3 ZBTB35 ZCCHC2 ZCCHC8 ZDHHC11 ZFAND1 ZNF395
